Set: Idarubicin (hydrochloride)_NCI-H1792
Species: Homo sapiens
Database: Harmonizome dataset Tahoe Therapeutics Tahoe 100M Perturbation Atlas
Description: Idarubicin (hydrochloride) perturbation in NCI-H1792 cell line (Tahoe Therapeutics)
Set type: drug perturbation
Association: gene-drug perturbation associations by differential expression of gene following drug perturbation
Measurement: gene expression by RNA-seq

Increased expression (100):
- AKAP12 (A-kinase anchoring protein 12)
- FTH1 (ferritin heavy chain 1)
- SIPA1L1 (signal induced proliferation associated 1 like 1)
- IGFBP3 (insulin like growth factor binding protein 3)
- CD44 (CD44 molecule (IN blood group))
- ZEB2 (zinc finger E-box binding homeobox 2)
- ATP2B1 (ATPase plasma membrane Ca2+ transporting 1)
- GOLGA4 (golgin A4)
- ANKRD28 (ankyrin repeat domain 28)
- DOCK5 (dedicator of cytokinesis 5)
- PHLDA1 (pleckstrin homology like domain family A member 1)
- NR3C1 (nuclear receptor subfamily 3 group C member 1)
- SMAD3 (SMAD family member 3)
- RND3 (Rho family GTPase 3)
- LHFPL2 (LHFPL tetraspan subfamily member 2)
- CAMK1D (calcium/calmodulin dependent protein kinase ID)
- OSBPL8 (oxysterol binding protein like 8)
- ZC3H12C (zinc finger CCCH-type containing 12C)
- CD55 (CD55 molecule (Cromer blood group))
- BNIP3 (BCL2 interacting protein 3)
- AKAP9 (A-kinase anchoring protein 9)
- IL1R1 (interleukin 1 receptor type 1)
- SERPINE2 (serpin family E member 2)
- ATP13A3 (ATPase 13A3)
- ABTB2 (ankyrin repeat and BTB domain containing 2)
- LOC102724023 (glutamine amidotransferase class 1 domain containing 3B)
- LOX (lysyl oxidase)
- STC1 (stanniocalcin 1)
- RHCG (Rh family C glycoprotein)
- PALM2AKAP2 (PALM2 and AKAP2 fusion)
- SEC24A (SEC24 homolog A, COPII component)
- KMT2E (lysine methyltransferase 2E (inactive))
- ZNRF1 (zinc and ring finger 1)
- NTN4 (netrin 4)
- TNFAIP3 (TNF alpha induced protein 3)
- BHLHE40 (basic helix-loop-helix family member e40)
- SLC7A5 (solute carrier family 7 member 5)
- FOSB (FosB proto-oncogene, AP-1 transcription factor subunit)
- NFATC2 (nuclear factor of activated T cells 2)
- SRRM2 (serine/arginine repetitive matrix 2)
- CSGALNACT1 (chondroitin sulfate N-acetylgalactosaminyltransferase 1)
- PPP1R15A (protein phosphatase 1 regulatory subunit 15A)
- FNDC3B (fibronectin type III domain containing 3B)
- TTC3 (tetratricopeptide repeat domain 3)
- MYADM (myeloid associated differentiation marker)
- SYAP1 (synapse associated protein 1)
- DHX40 (DEAH-box helicase 40)
- DUSP16 (dual specificity phosphatase 16)
- EGR1 (early growth response 1)
- RUNX2 (RUNX family transcription factor 2)
- FHIP1A (FHF complex subunit HOOK interacting protein 1A)
- FAM107B (family with sequence similarity 107 member B)
- HIVEP2 (HIVEP zinc finger 2)
- IRAK2 (interleukin 1 receptor associated kinase 2)
- ARIH1 (ariadne RBR E3 ubiquitin protein ligase 1)
- CRY1 (cryptochrome circadian regulator 1)
- PID1 (phosphotyrosine interaction domain containing 1)
- FOS (Fos proto-oncogene, AP-1 transcription factor subunit)
- JUN (Jun proto-oncogene, AP-1 transcription factor subunit)
- TPR (translocated promoter region, nuclear basket protein)
- EZR (ezrin)
- PLEKHA5 (pleckstrin homology domain containing A5)
- DPYSL3 (dihydropyrimidinase like 3)
- SLK (STE20 like kinase)
- PGAM4 (phosphoglycerate mutase family member 4)
- DAAM1 (dishevelled associated activator of morphogenesis 1)
- SNX9 (sorting nexin 9)
- AOPEP (aminopeptidase O (putative))
- GAREM1 (GRB2 associated regulator of MAPK1 subtype 1)
- KSR1 (kinase suppressor of ras 1)
- FRMD4A (FERM domain containing 4A)
- LPAR1 (lysophosphatidic acid receptor 1)
- TXLNG (taxilin gamma)
- TTC28 (tetratricopeptide repeat domain 28)
- RPS6KA3 (ribosomal protein S6 kinase A3)
- VEGFA (vascular endothelial growth factor A)
- EIF2AK3 (eukaryotic translation initiation factor 2 alpha kinase 3)
- MYO10 (myosin X)
- HEG1 (heart development protein with EGF like domains 1)
- NFKBIA (NFKB inhibitor alpha)
- PAG1 (phosphoprotein membrane anchor with glycosphingolipid microdomains 1)
- FBXO32 (F-box protein 32)
- NRG1 (neuregulin 1)
- ZNF469 (zinc finger protein 469)
- PLA2G4A (phospholipase A2 group IVA)
- SYNE2 (spectrin repeat containing nuclear envelope protein 2)
- NCOR2 (nuclear receptor corepressor 2)
- ATF3 (activating transcription factor 3)
- TNFAIP6 (TNF alpha induced protein 6)
- RPS2 (ribosomal protein S2)
- SLC44A1 (solute carrier family 44 member 1)
- KTN1 (kinectin 1)
- RNF19B (ring finger protein 19B)
- CA12 (carbonic anhydrase 12)
- OPTN (optineurin)
- RAB8B (RAB8B, member RAS oncogene family)
- ASXL1 (ASXL transcriptional regulator 1)
- ETS1 (ETS proto-oncogene 1, transcription factor)
- CCDC88A (coiled-coil and HOOK domain protein 88A)
- SHB (SH2 domain containing adaptor protein B)

Decreased expression (100):
- TMSB10 (thymosin beta 10)
- HSP90B1 (heat shock protein 90 beta family member 1)
- PDE4D (phosphodiesterase 4D)
- SDK1 (sidekick cell adhesion molecule 1)
- GPC6 (glypican 6)
- MT2A (metallothionein 2A)
- CXCL8 (C-X-C motif chemokine ligand 8)
- CDH13 (cadherin 13)
- FN1 (fibronectin 1)
- VIM (vimentin)
- RBMS3 (RNA binding motif single stranded interacting protein 3)
- FAM20C (FAM20C golgi associated secretory pathway kinase)
- RPLP1 (ribosomal protein lateral stalk subunit P1)
- GAPDH (glyceraldehyde-3-phosphate dehydrogenase)
- HSPA5 (heat shock protein family A (Hsp70) member 5)
- FTL (ferritin light chain)
- ITPR1 (inositol 1,4,5-trisphosphate receptor type 1)
- HIF1A (hypoxia inducible factor 1 subunit alpha)
- AGAP1 (ArfGAP with GTPase domain, ankyrin repeat and PH domain 1)
- PRELID2 (PRELI domain containing 2)
- APBB2 (amyloid beta precursor protein binding family B member 2)
- PSD3 (pleckstrin and Sec7 domain containing 3)
- PTMA (prothymosin alpha)
- GPRC5A (G protein-coupled receptor class C group 5 member A)
- RPL35A (ribosomal protein L35a)
- GLCCI1 (glucocorticoid induced 1)
- RPS19 (ribosomal protein S19)
- LMAN1 (lectin, mannose binding 1)
- RPS24 (ribosomal protein S24)
- HNRNPA2B1 (heterogeneous nuclear ribonucleoprotein A2/B1)
- RPS21 (ribosomal protein S21)
- MAGI2 (membrane associated guanylate kinase, WW and PDZ domain containing 2)
- RPLP2 (ribosomal protein lateral stalk subunit P2)
- NPC1 (NPC intracellular cholesterol transporter 1)
- AHNAK (AHNAK nucleoprotein)
- DPYD (dihydropyrimidine dehydrogenase)
- USP34 (ubiquitin specific peptidase 34)
- ITGB1 (integrin subunit beta 1)
- RPL32 (ribosomal protein L32)
- RPL23 (ribosomal protein L23)
- RPS29 (ribosomal protein S29)
- ATXN1 (ataxin 1)
- PKM (pyruvate kinase M1/2)
- NCOA7 (nuclear receptor coactivator 7)
- UBR5 (ubiquitin protein ligase E3 component n-recognin 5)
- RABGEF1 (RAB guanine nucleotide exchange factor 1)
- IER3 (immediate early response 3)
- CDK14 (cyclin dependent kinase 14)
- DDX5 (DEAD-box helicase 5)
- COXFA4L3 (cytochrome c oxidase associated subunit FA4L3)
- TAS2R14 (taste 2 receptor member 14)
- NDRG1 (N-myc downstream regulated 1)
- RAD51B (RAD51 paralog B)
- KMT2C (lysine methyltransferase 2C)
- ZBTB20 (zinc finger and BTB domain containing 20)
- PDIA3 (protein disulfide isomerase family A member 3)
- VCL (vinculin)
- TFPI2 (tissue factor pathway inhibitor 2)
- SCD (stearoyl-CoA desaturase)
- SLC38A1 (solute carrier family 38 member 1)
- LRMDA (leucine rich melanocyte differentiation associated)
- SERPINE1 (serpin family E member 1)
- RPS11 (ribosomal protein S11)
- IMMP2L (inner mitochondrial membrane peptidase subunit 2)
- KLF6 (KLF transcription factor 6)
- MARCKS (myristoylated alanine rich protein kinase C substrate)
- RPL12 (ribosomal protein L12)
- TFPI (tissue factor pathway inhibitor)
- NHS (NHS actin remodeling regulator)
- RPL19 (ribosomal protein L19)
- GRB10 (growth factor receptor bound protein 10)
- GBE1 (1,4-alpha-glucan branching enzyme 1)
- LPP (LIM domain containing preferred translocation partner in lipoma)
- GSTP1 (glutathione S-transferase pi 1)
- ACTR2 (actin related protein 2)
- ZNF804A (zinc finger protein 804A)
- TMSB4X (thymosin beta 4 X-linked)
- CANX (calnexin)
- RPL31 (ribosomal protein L31)
- PDLIM5 (PDZ and LIM domain 5)
- PARP8 (poly(ADP-ribose) polymerase family member 8)
- STAT1 (signal transducer and activator of transcription 1)
- ACTG1 (actin gamma 1)
- PITPNC1 (phosphatidylinositol transfer protein cytoplasmic 1)
- CALR (calreticulin)
- RPL34 (ribosomal protein L34)
- RPS8 (ribosomal protein S8)
- HLA-B (major histocompatibility complex, class I, B)
- OGA (O-GlcNAcase)
- SOD2 (superoxide dismutase 2)
- APLP2 (amyloid beta precursor like protein 2)
- KCTD16 (potassium channel tetramerization domain containing 16)
- RPLP0 (ribosomal protein lateral stalk subunit P0)
- MTSS1 (MTSS I-BAR domain containing 1)
- RICTOR (RPTOR independent companion of MTOR complex 2)
- RPL36 (ribosomal protein L36)
- PLOD2 (procollagen-lysine,2-oxoglutarate 5-dioxygenase 2)
- COL7A1 (collagen type VII alpha 1 chain)
- SUMF1 (sulfatase modifying factor 1)
- RPL11 (ribosomal protein L11)
